Organism: Homo sapiens
Source: Harmonizome dataset CMAP Signatures of Differentially Expressed Genes for Small Molecules
Set type: small molecule perturbation
Association: gene-small molecule associations by differential expression of gene following small molecule perturbation
Measurement: gene expression by microarray

Increased expression (97):
IL23A BIRC3 THBS1 PTGER2 RIOK3 MCAM RGS2 ADGRB2 RASAL2 ZNF224 CCN2 DLC1 DPY19L2P2 MMP11 SGK1 SPOCK1 TNFAIP3 SVEP1 MBOAT7 HMOX1 KLF13 PDE8B GZMK CXCR4 SERPINE1
KCNN2 GADD45B EGR3 NR4A2 DNPH1 MAFF ID2 FOSB DNAJB9 GRK5 WASL TENT5C HBEGF H4C8 TGFA SOX15 HIRA AREG HSPA6 DNAJC24 PCK1 ERO1B NRDE2 RAB40C SNAI1
OVOL1 DUSP4 PCDHA5 BAX HSD17B11 SUN1 INHBE SOX9 TEX14 MEF2D KRT6B NR4A3 DDIT3 CALB1 ZNF280A CDC25C ARC EGR1 SRGN NR1H4 ARR3 JUN RGCC MAP2K7 PMAIP1
CYLD NDNF PIP5K1A ETV5 TNKS2 DUSP1 ASPH DHRS2 PHLDA1 CCNP ST6GAL1 BDNF ADM GEM CXCL8 FOS ATF3 RNASE4 PPP1R15A GLRX TTLL7 HOXD11

Decreased expression (98):
- ABL2 (ABL proto-oncogene 2, non-receptor tyrosine kinase)
- ACADS (acyl-CoA dehydrogenase short chain)
- ACSF2 (acyl-CoA synthetase family member 2)
- ADRA2C (adrenoceptor alpha 2C)
- ALOX12 (arachidonate 12-lipoxygenase, 12S type)
- ANKEF1 (ankyrin repeat and EF-hand domain containing 1)
- ANP32A-IT1 (ANP32A intronic transcript 1)
- ATP8B2 (ATPase phospholipid transporting 8B2)
- BCO1 (beta-carotene oxygenase 1)
- BICDL1 (BICD family like cargo adaptor 1)
- BLNK (B cell linker)
- CAPN5 (calpain 5)
- CCDC69 (coiled-coil domain containing 69)
- CCDC85C (coiled-coil domain containing 85C)
- CDK3 (cyclin dependent kinase 3)
- CDK6 (cyclin dependent kinase 6)
- CNGB3 (cyclic nucleotide gated channel subunit beta 3)
- CRIP1 (cysteine rich protein 1)
- CRY2 (cryptochrome circadian regulator 2)
- CRYBB2P1 (crystallin beta B2 pseudogene 1)
- CYP2B7P (cytochrome P450 family 2 subfamily B member 7, pseudogene)
- DEPDC5 (DEP domain containing 5, GATOR1 subcomplex subunit)
- DNM3 (dynamin 3)
- DNMT3A (DNA methyltransferase 3 alpha)
- DRD1 (dopamine receptor D1)
- FADS2 (fatty acid desaturase 2)
- FKRP (fukutin related protein)
- GHR (growth hormone receptor)
- GK3 (glycerol kinase 3)
- GLB1L (galactosidase beta 1 like)
- GPR176 (G protein-coupled receptor 176)
- GPRASP1 (G protein-coupled receptor associated sorting protein 1)
- GUCY1B2 (guanylate cyclase 1 soluble subunit beta 2 (pseudogene))
- H3C6 (H3 clustered histone 6)
- HDAC5 (histone deacetylase 5)
- HOXC4 (homeobox C4)
- HOXC5 (homeobox C5)
- IGFBP6 (insulin like growth factor binding protein 6)
- IGSF1 (immunoglobulin superfamily member 1)
- IQSEC2 (IQ motif and Sec7 domain ArfGEF 2)
- ITPKB (inositol-trisphosphate 3-kinase B)
- JMJD4 (jumonji domain containing 4)
- KLK8 (kallikrein related peptidase 8)
- KYAT1 (kynurenine aminotransferase 1)
- LINC03124 (long independently transcribed non-coding RNA 3124)
- LZTS3 (leucine zipper tumor suppressor family member 3)
- MBOAT2 (membrane bound glycerophospholipid O-acyltransferase 2)
- MMP15 (matrix metallopeptidase 15)
- MMP17 (matrix metallopeptidase 17)
- MMP2 (matrix metallopeptidase 2)
- NECTIN3 (nectin cell adhesion molecule 3)
- NFKBIL1 (NFKB inhibitor like 1)
- NOL10 (nucleolar protein 10)
- NOL12 (nucleolar protein 12)
- NPPA (natriuretic peptide A)
- NUDT18 (nudix hydrolase 18)
- PICK1 (protein interacting with PRKCA 1)
- PIGN (phosphatidylinositol glycan anchor biosynthesis class N)
- PIM2 (Pim-2 proto-oncogene, serine/threonine kinase)
- PLEKHB1 (pleckstrin homology domain containing B1)
- PORCN (porcupine O-acyltransferase)
- PPP1R9A (protein phosphatase 1 regulatory subunit 9A)
- PTPRS (protein tyrosine phosphatase receptor type S)
- RALGPS1 (Ral GEF with PH domain and SH3 binding motif 1)
- RELB (RELB proto-oncogene, NF-kB subunit)
- RIN1 (Ras and Rab interactor 1)
- RPL23AP32 (ribosomal protein L23a pseudogene 32)
- RPS6KA4 (ribosomal protein S6 kinase A4)
- SERGEF (secretion regulating guanine nucleotide exchange factor)
- SGCG (sarcoglycan gamma)
- SH3TC1 (SH3 domain and tetratricopeptide repeats 1)
- SLC12A9 (solute carrier family 12 member 9)
- SLC22A14 (solute carrier family 22 member 14)
- SLC44A1 (solute carrier family 44 member 1)
- SMIM14 (small integral membrane protein 14)
- SNTA1 (syntrophin alpha 1)
- SPAG4 (sperm associated antigen 4)
- SPINK5 (serine peptidase inhibitor Kazal type 5)
- STON1 (stonin 1)
- SYNC (syncoilin, intermediate filament protein)
- TAF15 (TATA-box binding protein associated factor 15)
- TBC1D19 (TBC1 domain family member 19)
- TCP10L3 (t-complex 10 like 3 (pseudogene))
- TFDP3 (transcription factor Dp family member 3)
- TGFB1I1 (transforming growth factor beta 1 induced transcript 1)
- TGFBR3 (transforming growth factor beta receptor 3)
- TPRA1 (transmembrane protein adipocyte associated 1)
- TUBA3C (tubulin alpha 3c)
- UNC93B1 (unc-93B1 regulator of TLR signaling)
- USB1 (U6 snRNA biogenesis phosphodiesterase 1)
- USP20 (ubiquitin specific peptidase 20)
- WNT16 (Wnt family member 16)
- ZNF134 (zinc finger protein 134)
- ZNF350 (zinc finger protein 350)
- ZNF76 (zinc finger protein 76)
- ZNF767P (zinc finger family member 767, pseudogene)
- ZNF804A (zinc finger protein 804A)
- ZNF862 (zinc finger protein 862)

Gene set: diethylstilbestrol-3895
